Organism: Homo sapiens
Source: Harmonizome dataset CMAP Signatures of Differentially Expressed Genes for Small Molecules
Set type: small molecule perturbation
Association: gene-small molecule associations by differential expression of gene following small molecule perturbation
Measurement: gene expression by microarray

Increased expression (98):
- CD1E (CD1e molecule)
- FASTKD4 (FASTK mitochondrial RNA regulator 4)
- TBC1D29P (TBC1 domain family member 29, pseudogene)
- TNFRSF25 (TNF receptor superfamily member 25)
- SPOCK2 (SPARC (osteonectin), cwcv and kazal like domains proteoglycan 2)
- PNPLA3 (patatin like domain 3, 1-acylglycerol-3-phosphate O-acyltransferase)
- NFKB2 (nuclear factor kappa B subunit 2)
- CYP2D6 (cytochrome P450 family 2 subfamily D member 6 (gene/pseudogene))
- PLXDC1 (plexin domain containing 1)
- WSCD1 (WSC domain sialate O sulfotransferase 1)
- ITGA2B (integrin subunit alpha 2b)
- DAPK1 (death associated protein kinase 1)
- KRT15 (keratin 15)
- SLC43A3 (solute carrier family 43 member 3)
- KIF25 (kinesin family member 25)
- AFF3 (ALF transcription elongation factor 3)
- CNR2 (cannabinoid receptor 2)
- ARVCF (ARVCF delta catenin family member)
- CALB1 (calbindin 1)
- GPR4 (G protein-coupled receptor 4)
- ZG16 (zymogen granule protein 16)
- RHO (rhodopsin)
- SLC12A4 (solute carrier family 12 member 4)
- ADCY9 (adenylate cyclase 9)
- UCHL1 (ubiquitin C-terminal hydrolase L1)
- KLHDC8A (kelch domain containing 8A)
- GP1BB (glycoprotein Ib platelet subunit beta)
- RFX2 (regulatory factor X2)
- MSR1 (macrophage scavenger receptor 1)
- PFKFB2 (6-phosphofructo-2-kinase/fructose-2,6-biphosphatase 2)
- EMC3 (ER membrane protein complex subunit 3)
- TBX3 (T-box transcription factor 3)
- PLCL2 (phospholipase C like 2)
- CCNJL (cyclin J like)
- NPHS2 (NPHS2 stomatin family member, podocin)
- TMPRSS6 (transmembrane serine protease 6)
- AGT (angiotensinogen)
- PTPRCAP (protein tyrosine phosphatase receptor type C associated protein)
- CCL2 (C-C motif chemokine ligand 2)
- PRKACG (protein kinase cAMP-activated catalytic subunit gamma)
- DIO2 (iodothyronine deiodinase 2)
- H2AX (H2A.X variant histone)
- ATN1 (atrophin 1)
- CLTC (clathrin heavy chain)
- ELOVL5 (ELOVL fatty acid elongase 5)
- UTS2 (urotensin 2)
- NR4A1 (nuclear receptor subfamily 4 group A member 1)
- CHRNA10 (cholinergic receptor nicotinic alpha 10 subunit)
- LRRFIP1 (LRR binding FLII interacting protein 1)
- ZC4H2 (zinc finger C4H2-type containing)
- HCN2 (hyperpolarization activated cyclic nucleotide gated potassium and sodium channel 2)
- LILRB3 (leukocyte immunoglobulin like receptor B3)
- TTC38 (tetratricopeptide repeat domain 38)
- NDUFAF5 (NADH:ubiquinone oxidoreductase complex assembly factor 5)
- EHD2 (EH domain containing 2)
- NLGN4X (neuroligin 4 X-linked)
- CDON (cell adhesion associated, oncogene regulated)
- ITGB3 (integrin subunit beta 3)
- KCNAB1 (potassium voltage-gated channel subfamily A regulatory beta subunit 1)
- CFB (complement factor B)
- CBARP (CACN subunit beta associated regulatory protein)
- KIF13A (kinesin family member 13A)
- ANK1 (ankyrin 1)
- PKP1 (plakophilin 1)
- FCGR2C (Fc gamma receptor IIc (gene/pseudogene))
- APOL6 (apolipoprotein L6)
- CYP2C8 (cytochrome P450 family 2 subfamily C member 8)
- CD53 (CD53 molecule)
- GLYAT (glycine-N-acyltransferase)
- GGT1 (gamma-glutamyltransferase 1)
- NR4A2 (nuclear receptor subfamily 4 group A member 2)
- MEF2D (myocyte enhancer factor 2D)
- ICOSLG (inducible T cell costimulator ligand)
- BTBD7 (BTB domain containing 7)
- FAM182B (family with sequence similarity 182 member B)
- EDA2R (ectodysplasin A2 receptor)
- CILP (cartilage intermediate layer protein)
- ITIH4 (inter-alpha-trypsin inhibitor heavy chain 4)
- NHERF2 (NHERF family PDZ scaffold protein 2)
- TBXA2R (thromboxane A2 receptor)
- MAPK8 (mitogen-activated protein kinase 8)
- DOCK6 (dedicator of cytokinesis 6)
- PKD1L1-AS1 (PKD1L1 antisense RNA 1)
- NKX2-5 (NK2 homeobox 5)
- IFI6 (interferon alpha inducible protein 6)
- BIN1 (bridging integrator 1)
- MBD2 (methyl-CpG binding domain protein 2)
- SLC2A1 (solute carrier family 2 member 1)
- HLCS (holocarboxylase synthetase)
- MT1G (metallothionein 1G)
- RRP12 (ribosomal RNA processing 12 homolog)
- THPO (thrombopoietin)
- MYCL (MYCL proto-oncogene, bHLH transcription factor)
- GLRA1 (glycine receptor alpha 1)
- IGLJ3 (immunoglobulin lambda joining 3)
- MXD4 (MAX dimerization protein 4)
- SSX3 (SSX family member 3)
- PALM (paralemmin)

Decreased expression (98):
A1CF ACTL8 AMT ANP32A-IT1 ATAD5 BAHCC1 BEX4 BHLHE41 BICRA CBL CDC42EP1 CEP85 CHKB CHRNB2 CHST7 CNGB3 CORO7 CRYBB2P1 CYP17A1 CYP2R1 DBF4B DCAF13 DGKE DRC9 DUSP8
EFNA3 F2R FBRS FBXW7 FGL1 GAS2 GUSBP3 H2AC17 HDAC5 HEY2 ITGA3 KANSL1L KRT16 KYAT1 LINC00115 LOC257152 LYRM9 MBOAT2 MGC12488 MOSPD3 MTCP1 NFKBIL1 NPIPB3 NT5E NXPH4
OLFML2A OR7E156P OVGP1 PCDHB8 PGGHG PICK1 PITX2 PMCH PODNL1 POLR1HASP PORCN PPP4R3B PPT2 QPCT RAB11FIP5 RAB3IL1 RAD54L2 RNASEL RNF125 RPL23AP32 SAYSD1 SCARA3 SETD1B SLC25A23 SLC2A11
SOWAHC SPRYD7 SRD5A3 STAG3L4 TBC1D19 TCHH TESC THBS3 THNSL2 THRAP3 TMEM183A TMEM209 TRMT2A TTBK2 TWF2 ZBTB25 ZNF134 ZNF37BP ZNF428 ZNF432 ZNF571 ZNF623 ZNF778

Set: parbendazole-4357
